# BRD-K50876388

Organism: Homo sapiens
Source: Harmonizome dataset LINCS L1000 CMAP Chemical Perturbation Consensus Signatures
Set type: small molecule perturbation
Association: gene-small molecule associations by differential expression of gene following small molecule perturbation
Measurement: gene expression by L1000 assay

Increased expression (43):
TGFBR2, TBP, SYNGR3, PLCG2, ADH1C, FBLN5, SERPINB9, ZNF7, MMP12, EPAS1, STOM, CYP27B1, MAVS, ZNF263, PLA2G10, ARHGEF6, EMCN, MRPL18, ITGB6, SRI, PIGN, CLDN8, IL18, SYTL2, GTF2H2B,
WDR7, PDCD2, TTLL3, PRPF39, LOC202181, MTR, MFGE8, ZNF83, DNASE1L3, ZW10, ROBO3, LSG1, CAVIN2, FAM20B, RHEBP1, PPP3CC, PALLD, OSBPL1A

Decreased expression (72):
HS2ST1, ETV1, AXIN1, HRH2, OASL, SLC11A1, PRUNE2, DRAP1, ODAD2, HERC5, PRKACG, RMDN3, GPR88, CDHR1, PGAM1, PPT1, RIGI, HK3, TWIST1, ALK, CCL27, ARPP21, MPP1, TLR4, KRT31,
IFNA21, GDI1, OAS2, CYP27A1, EDAR, IFIT3, MYO3A, POTEKP, C5AR1, KRTAP1-1, FRMD1, SLC5A7, ADRA2B, PIK3R5, IRF9, TOM1, SIX3, RSAD2, CCKAR, CCR8, TYMP, IFIT2, XIAP, LYPD1, KRTAP2-4,
APBB2, ENAH, GTPBP2, IL5RA, DRD2, PSG9, MX1, CCKBR, MYD88, IFIT1, IFI44, CNPY3, RGS14, OR1D2, KRT85, G6PC2, MAGEA11, EMILIN2, DNASE2B, RHOT1, ATXN8OS, CUL9
